# DZIP1

Organism: Homo sapiens
Source: Harmonizome dataset CM4AI KOLF21J CRISPRi Gene Perturbation Atlas
Set type: gene perturbation
Association: gene-gene perturbation associations by differential expression of gene A following perturbation of gene B
Measurement: gene expression by RNA-seq

DAZ interacting zinc finger protein 1.  (NCBI Entrez Gene Database, 22873)

Increased expression (218):
CERS3, GATA6, SERPINI2, MLANA, A1CF, BMP8B, DRP2, TRPM8, BSX, GLP2R, KLRF1, MFAP5, SLC6A12, P2RY8, ABCC3, CERKL, S100A1, GARIN6, TSHZ1, RHOJ, SLC22A2, ASCL2, GNGT2, CISH, ZNF804B,
ITPRID1, LIN37, LGALS2, C6orf58, TAS2R8, FAM216B, PAX3, CSTL1, RRAD, OR2B6, RAX, RPEL1, ZNF662, UGT1A7, TBATA, GPR26, SLC44A4, HBZ, PARVG, CSNK2A3, IL2RB, OR2AJ1, PTGER2, TAS2R10, AVP,
TPSD1, ADAMTSL5, JCHAIN, FBLN7, LIM2, MYOM3, CRB1, NXPH3, LIPT2-AS1, ROPN1B, TAS2R60, SPRR2F, BDKRB2, F5, CSAG2, LTK, WDR93, H2BC1, TTLL13, CIMIP3, CFAP97D2, PEAK3, H2BW2, H1-8, MINAR2,
PLAAT2, RAB6D, BEST3, ASIC3, HAL, SRL, MYBPHL, NYAP2, TXLNB, FGF21, ASB15, FGD2, MS4A4A, HNF4A, SLC22A16, TAS1R3, CLDN23, RNF113B, MIP, SCRT1, MSX2, PTGDR2, COXFA4L3, NANOS3, MPP4,
C18orf63, ALDH3B2, NPBWR1, AKNAD1, TMEM204, TBC1D10C, CAMK2B, RNASE11, EMX2, KLF4, DYDC1, MR1, AKR1B15, CCL24, CABP7, ZP2, TRIM55, TMEM139, GOLGA8N, SLC36A2, CXorf58, C10orf105, MEPE, POU4F1, CAPSL,
TRIM7, GCGR, PRR35, PRPH, CYP26B1, BCO1, VWA3B, SERPINA6, ACSM4, TTC34, SCIN, DHRS9, CMPK2, CHRDL2, LST1, FUT5, NAT16, IL17D, SNTN, DMRTC1, SHISA3, MST1R, EPX, PSORS1C1, NMUR2,
TMIGD2, RXRG, CARD6, LRRC31, SMCO3, MAPK11, THEMIS, TEX11, C5orf58, ZNF841, DPY19L1, MYLK3, MS4A6E, MEI1, TMEM229A, GHDC, HOOK2, MMS19, SERF1B, TMC8, SMNDC1, ADAMTS7, ENO2, C1orf122, ELP3,
PPIC, ARHGAP12, SPRED3, SLC12A2, ARHGEF10, HUWE1, ARFGAP1, EMID1, NMT2, SNX27, OAF, VTI1B, DSC2, MSANTD1, CXCL6, ACBD7, SLC49A3, DRD4, ZNF703, RGMB, L1TD1, TDRD3, SNX25, PRPF3, OOEP,
PLAA, SLC25A32, GJC1, RARB, STIMATE, LRRC57, LRP8, COPG1, TRAIP, RPL32, PPP1CC, H2BC8, LPCAT4, ZBTB26, ARG2, JADE2, MPLKIP, DCTN1

Decreased expression (117):
- IRF2BP1 (interferon regulatory factor 2 binding protein 1)
- GARIN2 (golgi associated RAB2 interactor family member 2)
- ZNF25 (zinc finger protein 25)
- RDH12 (retinol dehydrogenase 12)
- CYP3A7 (cytochrome P450 family 3 subfamily A member 7)
- PIRT (phosphoinositide interacting regulator of transient receptor potential channels)
- PCDHGA8 (protocadherin gamma subfamily A, 8)
- GPER1 (G protein-coupled estrogen receptor 1)
- CNTN5 (contactin 5)
- AQP4 (aquaporin 4)
- GABRG1 (gamma-aminobutyric acid type A receptor subunit gamma1)
- SLC22A1 (solute carrier family 22 member 1)
- PHF24 (PHD finger protein 24)
- LEP (leptin)
- PIH1D2 (PIH1 domain containing 2)
- TIMD4 (T cell immunoglobulin and mucin domain containing 4)
- C16orf54 (chromosome 16 open reading frame 54)
- RNF17 (ring finger protein 17)
- NDRG1 (N-myc downstream regulated 1)
- ZNF324B (zinc finger protein 324B)
- KLHL35 (kelch like family member 35)
- PLCXD3 (phosphatidylinositol specific phospholipase C X domain containing 3)
- TGM4 (transglutaminase 4)
- BSND (barttin CLCNK type accessory subunit beta)
- RSPH1 (radial spoke head component 1)
- ADAM11 (ADAM metallopeptidase domain 11)
- OLIG1 (oligodendrocyte transcription factor 1)
- CFAP90 (cilia and flagella associated protein 90)
- TMEM82 (transmembrane protein 82)
- IGF1 (insulin like growth factor 1)
- PFN4 (profilin family member 4)
- PKHD1L1 (PKHD1 like 1)
- TEX46 (testis expressed 46)
- CRHR1 (corticotropin releasing hormone receptor 1)
- CAPN10 (calpain 10)
- ACOT12 (acyl-CoA thioesterase 12)
- TTC9B (tetratricopeptide repeat domain 9B)
- DEFB131B (defensin beta 131B)
- HCLS1 (hematopoietic cell-specific Lyn substrate 1)
- SLC38A1 (solute carrier family 38 member 1)
- PKP3 (plakophilin 3)
- AGAP3 (ArfGAP with GTPase domain, ankyrin repeat and PH domain 3)
- RAB33A (RAB33A, member RAS oncogene family)
- SPDYE10 (speedy/RINGO cell cycle regulator family member E10)
- LOC107985101 (uncharacterized LOC107985101)
- CTDSP1 (CTD small phosphatase 1)
- ADCY10 (adenylate cyclase 10)
- ERV3-1 (endogenous retrovirus group 3 member 1, envelope)
- H4C2 (H4 clustered histone 2)
- ID4 (inhibitor of DNA binding 4)
- SPRYD3 (SPRY domain containing 3)
- ABTB1 (ankyrin repeat and BTB domain containing 1)
- OGG1 (8-oxoguanine DNA glycosylase)
- STARD5 (StAR related lipid transfer domain containing 5)
- ABCB4 (ATP binding cassette subfamily B member 4)
- PRRT1 (proline rich transmembrane protein 1)
- SGSH (N-sulfoglucosamine sulfohydrolase)
- SH2D5 (SH2 domain containing 5)
- NIPSNAP3B (nipsnap homolog 3B)
- RCOR1 (REST corepressor 1)
- SULT1C4 (sulfotransferase family 1C member 4)
- ARHGEF33 (Rho guanine nucleotide exchange factor 33)
- SHANK2 (SH3 and multiple ankyrin repeat domains 2)
- ROCK2 (Rho associated coiled-coil containing protein kinase 2)
- NEFL (neurofilament light chain)
- PIK3R1 (phosphoinositide-3-kinase regulatory subunit 1)
- ZNF622 (zinc finger protein 622)
- VOPP1 (VOPP1 WW domain binding protein)
- MZT2A (mitotic spindle organizing protein 2A)
- VPS4A (vacuolar protein sorting 4 homolog A)
- TLE5 (TLE family member 5, transcriptional modulator)
- LRRN1 (leucine rich repeat neuronal 1)
- AHI1 (Abelson helper integration site 1)
- ZBED3 (zinc finger BED-type containing 3)
- CTNND1 (catenin delta 1)
- CCDC88A (coiled-coil and HOOK domain protein 88A)
- CEP135 (centrosomal protein 135)
- MAPK14 (mitogen-activated protein kinase 14)
- CPNE8 (copine 8)
- ANKRD52 (ankyrin repeat domain 52)
- XPO7 (exportin 7)
- DNPEP (aspartyl aminopeptidase)
- MAP3K12 (mitogen-activated protein kinase kinase kinase 12)
- PPP2R5B (protein phosphatase 2 regulatory subunit B'beta)
- MELTF (melanotransferrin)
- PNMA8B (PNMA family member 8B)
- FSTL3 (follistatin like 3)
- CCDC175 (coiled-coil domain containing 175)
- TNFSF9 (TNF superfamily member 9)
- NCBP1 (nuclear cap binding protein subunit 1)
- CDHR2 (cadherin related family member 2)
- PCDHB16 (protocadherin beta 16)
- SMCO2 (single-pass membrane protein with coiled-coil domains 2)
- ZC3H7B (zinc finger CCCH-type containing 7B)
- ATP12A (ATPase H+/K+ transporting non-gastric alpha2 subunit)
- CLN5 (CLN5 lysosomal BMP synthase)
- EXD1 (exonuclease 3'-5' domain containing 1)
- CDK4 (cyclin dependent kinase 4)
- C16orf89 (chromosome 16 open reading frame 89)
- EAF1 (ELL associated factor 1)
- IRAK4 (interleukin 1 receptor associated kinase 4)
- TBC1D19 (TBC1 domain family member 19)
- NEDD4 (NEDD4 E3 ubiquitin protein ligase)
- DOCK4 (dedicator of cytokinesis 4)
- SMURF1 (SMAD specific E3 ubiquitin protein ligase 1)
- THBS3 (thrombospondin 3)
- ATP1A2 (ATPase Na+/K+ transporting subunit alpha 2)
- ANO4 (anoctamin 4)
- NMT1 (N-myristoyltransferase 1)
- DST (dystonin)
- HEPH (hephaestin)
- DZIP1 (DAZ interacting zinc finger protein 1)
- SLC25A43 (solute carrier family 25 member 43)
- TMEM186 (transmembrane protein 186)
- AFF1 (ALF transcription elongation factor 1)
- PDXDC1 (pyridoxal dependent decarboxylase domain containing 1)
- CREB3 (cAMP responsive element binding protein 3)
